SMC1A
Homo sapiens, CM4AI KOLF21J CRISPRi Gene Perturbation Atlas, Harmonizome

Up-regulated genes (275):
NIF3L1 C2orf66 ATP6V0C CHERP BAIAP3 LRRN4CL SPEGNB MAGEC3 MOB3A SPMAP2L SDC2 IZUMO3 CD6 ACVRL1 KIR2DL3 WDR49 SLC28A3 TMEM88 TGM1 SIX6 ARHGEF40 CLEC18B SNX33 DERPC GNLY
ADAM18 HCAR1 FSCN2 DOK6 PPFIA1 H2AC8 HTR1B APOBEC3G C5 GAL3ST2 TDRD6 TRMT6 CXCL13 HTR3B ZNF136 OR10A6 C4orf17 SPOCK2 MAP2 ZDHHC4 CHIT1 DEFB131B RASGRF2 NT5C1B CPLANE1
GJB3 STRC HIC2 CCDC77 OR8D4 POLE4 DRGX TOMM40L RAET1G CACNA1B LOC124902436 LGALS14 XBP1 PCDH11X SAMD4A PPM1A ZACN MAGED4 COX8C SERPINA10 SLC1A7 TSPAN19 ASPDH LMOD2 NR4A3
RNF222 FAM171A2 TOR1B MAP3K7CL IL18R1 PICALM TMA7B SEPTIN12 TGFBR3 GRAMD2B LIPH CNTF SLC2A7 PHOX2A SIGIRR ATL3 TOP1MT BCO1 HS3ST6 TEX26 ISL2 LHFPL5 LY6L DLG5 FOXN4
TMPRSS11A CDHR5 KCNJ1 DNAJC5G ZNF467 CBLN2 ERFL MEP1A ACE2 LRRC63 LMX1A ZSCAN2 AADAT SAMM50 SCPPPQ1 GNG13 GNGT2 UXS1 LEFTY2 JAML ALLC TOM1 ARMS2 CYP2C18 HLA-A
VWA3A SLC37A2 LOXL4 VMO1 KLK7 USP28 TSHZ2 RAD54L OOSP3 ANAPC16 PDZRN4 PIEZO2 GMFG GREB1 VBP1 EXPH5 LRRC15 ERICH6B NOD2 LMOD3 CIRBP CAVIN4 KRTAP5-2 ELF5 TET3
BLNK C5orf52 LPP KCNA10 ZNF275 APLP1 GIPC3 TGM3 HLA-DQA2 GPRIN1 TSSK4 CDK13 SLC71A1 WDFY3 DLX1 SAMD5 TUBB1 CADM2 CCDC83 LHX8 LRRN4 TFAP2B TGM5 KIAA1671 GOLGA8M
INSYN1 SYN2 CLEC2D BRD2 INA TMEM106C SHBG CPT2 OTUD6A CRYGA ZNF572 IL5 FOSB GET1 TNR IRX4 MOG GCM1 ANKRD55 UCN SLC5A1 KIAA0825 ABCA4 TUBA4B ISL1
PIK3R6 LTB4R2 FNDC9 HAL NYAP2 PRR29 NUMBL CRYBG1 TEX52 AIM2 SHE H2BK1 NDRG1 SQOR CDRT15L2 BLK SIGLEC11 NACA2 MMP12 COX7B2 GNL2 TAF8 PCDHGC5 EML3 SLC30A6
MAGEB1 ZNF878 SLC25A13 PITX1 TAGLN TSHZ1 ABCC11 ITGB2 CAPN14 TMPRSS11F RPE65 GPR20 MYL11 SPMAP1 DMBX1 LAMB4 HCRTR2 UROC1 HMX3 TEX101 ENPP6 SPMIP1 SPTBN5 ARHGAP40 ELL2
IGFL3 ZNF254 CFAP276 TXNDC2 KHDC1L ADNP2 STAG1 COX8A S100A11 RBBP5 AVPR1A NRSN1 KCNE1 SLC5A7 ACKR1 NLRC3 UGT2B15 DNAH2 KCNJ9 ARL13A KRT83 CRHBP RHCG CCDC195 TM4SF1
